Gene list: irinotecan DB00762 rat GSE11722 sample 2767
Species: Rattus norvegicus
Database: Enrichr library Drug Perturbations from GEO
Study: GSE11722
Set type: genes differentially expressed after treatment with a drug or compound
Resource: http://www.ncbi.nlm.nih.gov/geo/

Up-regulated or higher (311):
Abcb9, Abcg4, Abhd17a, Acsf2, Acta1, Acta2, Actn1, Actn4, Adamts1, Adamtsl4, Adgrg1, Adgrl1, Adm, Adrm1, Aldh2, Ankrd23, Apbb1, Arc, Areg, Arhgef1, Arhgef25, Arl4a, Atf3, Atf4, Atf5,
Atg13, Atn1, Atp2a3, Atp4a, Atp6v0a1, Atxn2l, Atxn7l1, Bak1, Barx1, Bcar1, Bhlhe40, Bri3, Btg2, C2cd4b, Calcoco1, Carm1, Caskin2, Ccdc3, Ccn1, Ccnk, Cdc42ep1, Cdk16, Cdkn1a, Cebpb, Cebpd,
Cela1, Chac1, Cherp, Cipc, Cish, Cited2, Ckb, Ckm, Cldn5, Col4a1, Col4a2, Coq10b, Coro1c, Cotl1, Csrnp1, Csrp1, Ctxn1, Cx3cl1, Cxcl1, Cym, Cyp1b1, Ddit3, Ddit4, Dennd2b, Des,
Dhcr24, Dmbt1, Dmpk, Dusp1, Dusp6, Ece1, Egr1, Egr2, Eno3, Epn1, Errfi1, Etv3, Eva1c, Fa2h, Fam43a, Fbxo34, Fiz1, Flna, Fmod, Fos, Fosb, Foxo4, Foxp4, Foxq1, Furin,
Gadd45a, Gadd45b, Gadd45g, Galnt6, Gast, Gclm, Gdpd5, Gem, Gga1, Git1, Gnai2, Gnptab, Gprc5a, Grina, H1f0, H19, Hbegf, Hcfc1r1, Herpud1, Hgfac, Hnrnpl, Hnrnpul1, Hoxa5, Hsf1, Hspa2,
Hspb6, Ier2, Ier3, Ifrd1, Igfbp4, Inf2, Inhbb, Insig1, Irag1, Irf2bp2, Irs2, Jph2, Jun, Junb, Kcne4, Kcnj8, Kcnmb1, Kctd15, Kdelr1, Klf10, Klf11, Klf15, Klf2, Klf4, Klf9,
SETD8, Krt15, Krt4, Krt5, Ldb2, Lingo4, Lmcd1, Lmod1, LOC100125365, Angptl8, LOC100909675, LOC100910374, LOC100912996, LOC102549726, Ilrun, Hspg2, Borcs6, C13h1orf116, Depp1, Mpp1, Krt6c, Tcim, Lrp10, Lrrc32, Lsmem2,
Ltbr, Lzts2, Maff, Map2k2, Mapk14, Maz, Mb, Mcam, Mink1, Mknk2, Mlf2, Mt1a, Mt2, Mt4, Mthfd2, Muc13, Myc, Myh8, Myl1, Myl11, Myo1e, Nbl1, Net1, Nfil3, Nfkbia,
Noct, Nos3, Npas2, Npepl1, Nr0b2, Nr4a1, Nr4a2, Otud5, Pa2g4, Pbxip1, Pck1, Pcp4, Pcyox1, Pdk4, Penk, Per1, Pfkl, Phc2, Phlda1, Pim3, Pitx1, Plac9, Plec, Plin5, Polr2a,
Ppard, Ppp1r15a, Ppp1r1b, Prkaca, Proser3, Prr15l, Prrc2a, Ptgs2, Ptpn23, Rab11fip3, Rab3a, Rasd1, Rasl11b, Rbm38, Rbm42, C20h6orf136, Prmt2ip, Ecrg4, Rgs2, Rhob, Rnf208, Rnpepl1, Rpl22l1, Rprml, Rsad2,
Ryr3, S1pr1, Sack1h, Sap30l, Scaf1, Scnn1a, Sec31a, Sertad1, Sgk1, Slc25a25, Slc38a2, Slc39a1, Slc4a2, Slc9a3, Smim24, Smtn, Snapc2, Sorbs2, Sowahc, Sp2, Sparc, Stard10, Stbd1, Stc1, Sun2,
Syvn1, Tacc1, Taf10, Tlnrd1, Tmem109, Tmem140, Tmem252, Tnk2, Tnnc2, Tob1, Tob2, Traf4, Trak1, Trib3, Trim16, Trim28, Tsc22d3, Txnip, Ubald1, Ube3b, Ubqln4, Ucp2, Usp2, Vars2, Vasn,
Vat1, Vbp1, Vil1, Vim, Wsb1, Zbtb7a, Zfp36, Zfp703, Zmiz2, Zfp496, Zyx

Down-regulated or lower (289):
Tcea1l1, Pbdc1, Ube3al1, Bmpr1a, Grp, Serping1, Ppl, Wfdc21, Znrd2, Adk, Lox, Hdc, Dtwd2, Tmed5, Apoa1, RGD1564318, Rsrp1, Lpp, Pycr1, Abcc4, Asprv1, Ift70a1, Hamp, Duox2, Arg1,
Cltrn, Bhlha15, Calml5, Elovl6, Gdap2, Kprp, Proc, Ostc, C1galt1, C4a, Serpini1, Ccl11, Sdf4, Coa4, Aopep, Lyz2, Glipr1, H2bc8, Cert1, Cckar, Serpinb3a, Timm17a, Tet2, Serp1, Lsm10,
Lrp6, Il36b, Pnliprp1, Clec4a3, Uxt, Iws1, Loricrin, Msrb1, Mrps28, Amy2a3, Sdr16c5, Calml3, Gnmt, Bfar, Clca1, Fgfbp1, Cetn2, Acp1, Sec24d, Itga1, Ggh, Col6a5, Slc39a8, Mis12, Slpi,
Sf3b5, Crabp2, Tmem45a2, Dnaaf10, Rnf152, Dennd5b, Hsd17b3, Fam13a, Bccip, Pinlyp, Tab2, Elp2, H2aj, LOC366772, Sbsn, Arid4b, Atp6v1h, Tent5c, Lage3, Sprr1a, Srp19, Id3, Mrpl42, Shh, Wfdc18,
Atxn7, Cyp19a1, Atp5mg, Arl6ip5, Phip, Snrpd1, Pon3, Stfa3, Aldh6a1, Sumo1, Ppp6r3, Fchsd2, Casd1, Nedd1, Ankrd37, Prkar2b, Plcxd3, Fam25a, Zdhhc20, Arid5b, Ano2, Bcl2a1, LOC102554630, Wasf2, LOC679475,
Krt78, Ubn2, Dynlt2b, Bnc1, Nipbl, Reg3b, Pou2af3, Hdhd3, Srp9, Aass, Rbm12b, Rapgef2, Akirin2, Lpar6, Rab27a, Hbb-b1, Cped1, Dnajb11, Tmem45b, Dnase1l3, Enpp3, Kif5b, Uso1, Crct1, Scfd1,
Lyrm4, F13a1, Ly96, Tmem161b, Abce1, Pggt1b, Rab27b, Ccr1, Ago2, Arhgap5, Tmem45a, Tsn, Slc38a5, Tmed6, LOC100361467, Alg13, RT1-Da, LOC100361455, Rbm25, LOC100366119, Stoml2, Testin, Nudcd2, Rida, Lce1d,
Srrm2, Fam3b, Mia3, Fastkd5, Efcab14, Slc4a4, Imp3, Gstz1, Emg1, Hsd17b7, Zfp455, Slc18a2, Bdh2, Cfh, Cfb, Gmfg, Wdfy1, Ppat, Adhfe1, Casp3, LOC100361349, Cdc73, Bst2, Chordc1, Prkaa2,
Cox16, Ccnd2, Serpinb12, Vps41, Arid4a, Lce1f, Papola, Uqcc4, Cpne3, Smu1, Spink5, Cnfn, Xrn2, Tmem258, Tpr, Chd1, Ddx6, Postn, Adh6a, Iglc1, Zfp758, Magt1, Rbx1, Ptf1a, Elovl4,
Cd53, LOC498525, Gpm6a, Klk8, Steap4, Tnfaip8, Cdk7, Entpd5, LOC100363014, C8h11orf71, Atrx, LOC683399, Alox5ap, Psmd14, Dmkn, Ppp1r12a, Mtrf1, RGD1309362, Mrc1, Agtr1b, Krt12, Pdgfra, Eml4, Ca5b, Akap9,
Klk1, Atp8b1, Vps37a, Gimap4, Pla2g2a, Giot1, Romo1, Zbtb41, LOC687839, Upk1b, Ston2, Mcpt1, Ergic2, Thrsp, Emcn, Vnn1, S100a7l2, Dpm3, Far1, Akap19, Cmah, Evi5, Sf3b6, Gfm1, Skic8,
Hbb-bt, Med21, Smim7, Pparg, Msln, Psma2, Rpl37l2, Rnd3, Fads2b, Trim25, Arfrp1, Rprm, Sprr3, Spcs2
